# RAB27A

Organism: Homo sapiens
Source: Harmonizome dataset LINCS L1000 CMAP CRISPR Knockout Consensus Signatures
Set type: gene perturbation
Association: gene-gene associations by differential expression of gene A following perturbation of gene B
Measurement: gene expression by L1000 assay

RAB27A, member RAS oncogene family. The protein encoded by this gene belongs to the small GTPase superfamily, Rab family. The protein is membrane-bound and may be involved in protein transport and small GTPase mediated signal transduction. Mutations in this gene are associated with Griscelli syndrome type 2. Alternative splicing occurs at this locus and four transcript variants encoding the same protein have been identified. [provided by RefSeq, Jul 2008] (NCBI Entrez Gene Database, 5873)

Increased expression (250):
TFF1, XIC, PEG3, BAX, SNX11, TBC1D4, CDH1, CYBA, KRT19, GPX1, IKBKE, AKAP12, CRYAB, ARMCX6, SRPX, CX3CR1, MYBPC1, KLRK1, C7, SERPINB9, FBP1, LONP2, KRT7, LYZ, PUF60,
FABP7, COG7, FCGBP, KRT13, COPS7A, KCTD12, TSPAN8, ANXA6, PITX3, LGALS3, SCGB2A1, TGFBR3, LAMP5, ZDHHC6, CLEC11A, GALC, SFRP1, MUC5AC, SYT1, TM9SF3, NPIPB3, TACSTD2, SESN1, C1orf115, SCGB2A2,
MAL, TARP, CES1, MT1E, TMT1A, BHLHE41, KRT15, GREB1, CSTA, AQP3, TCF7, F3, LMNB1, PTGES, HCLS1, GABRP, EIF5A, GSTA1, GPRC5A, GALNT6, LGALS13, CXCL12, NES, NTRK2, SHTN1,
CD3D, EEF1D, CASP2, TFF3, TCN1, DEFB1, PTCH1, RPL36, RNASET2, GSDME, ARHGDIB, ARMCX1, CAPN3, ITGB2, DLK1, C3, CCL20, GYPC, DENND2D, PARP4, ATP5MC2, CD74, STK10, ITM2A, PLAAT3,
MLPH, CYP2A6, PFKL, ECHDC2, IGFBP2, CHEK2, KLF2, TUBA1A, E2F2, HSPA8, PAPSS2, PAN2, SCGB1D2, CLDN7, KCNJ16, GOLGA8H, GDF15, RCAN1, CPVL, SNCA, GPRC5B, SLC1A1, LCK, SLC43A3, ZFPM2,
PLIN3, ABCA8, ARPC1B, DNAJC7, MAN1C1, S100A10, CTNNB1, APOC1, RAD23B, NCKAP1L, COBL, LGMN, AZGP1, RPIA, ANG, IFI6, PLIN2, TFPI2, ELF1, U2AF1, RGS4, FIS1, IFI27, CRABP1, COL6A3,
NANOG, TMBIM6, EEF1A2, CDH3, HLA-A, IGFBP4, UGT2B28, ZBTB20, CYBB, SMC1A, HSPA5, MINDY1, NVL, PTP4A2, COL6A1, TSLIG3A, GPC3, GSPT2, SLC5A6, RGL1, NMRK1, ARHGAP26, POGLUT1, MSMO1, HSPH1,
BUB3, CD53, M6PR, PTPRN2, UBE2S, MYOT, NR2F2, PIP4K2A, HMG20B, FUS, PRPF4, CREG1, GOLGA8A, GATA3, AKR1B1, SLC18A1, TRIM16, ZNF274, RBM26, KLF6, IL7R, ARL6IP1, HLA-B, HNRNPL, CD96,
LY6E, EIF4B, RAB21, CHGB, CDH6, NECAP1, CFDP1, ANXA9, GZMK, CHST7, SPCS3, SORBS2, ISG15, ADD3, APOL2, LDAF1, PIK3IP1, AKR7A2, GOT2, GIMAP4, LAT2, LY96, TTN, LY75, LPAR6,
CIAPIN1, MARCKS, SH3YL1, CNPY3, PLEKHJ1, ST6GALNAC2, HMGN1, APOBEC3B, TGFA, HIRA, KRT23, TRIOBP, AFP, TSPAN31, RPS9, ELF3, JPT1, HMGB2, RNASE6, PADI2, BPHL, SRGN, CROT, KARS1, ARHGAP6

Decreased expression (249):
MAP7, ID1, PCK1, DNM1L, FGFR3, SLC38A1, TIMM9, INHBA, COMP, COL15A1, MECOM, AKR1C2, EIF1AY, GNAI1, IMPA2, GREM1, SIK1, ID3, S100A9, CEACAM6, MMP1, CXCL2, TPSAB1, PHACTR2, GJA1,
CEMIP, COL11A1, S100A8, CPA3, AKR1C3, MICAL2, KRAS, DNMT3A, NBPF10, CHKB, IDH3A, POSTN, KDM5D, CREB1, SLC39A14, AQP1, MED21, AKR1C1, FASN, RPS4Y1, DYNLL1, SLC16A1, CA2, PTGER3, SHB,
LMO3, ZEB1, CD55, MFHAS1, DRAM1, TCIM, FOXD1, CSRP3, ANGPT1, LGR4, BCAT1, BRD4, DLX5, PLA2G2A, GLUL, SULF1, MYB, ASNS, SLC26A2, CXCR4, MMP3, PSAT1, HSPA2, SNAI2, TNNT1,
ETS2, DESI1, TWIST1, COL5A2, IL13RA2, CEBPA, CADM1, SCRG1, CD44, GEM, CDK2AP1, TNFRSF21, SYNGR3, NPR3, MMP2, LEPROT, CXCL13, PON3, TSPAN5, NR4A2, KIF5B, MAPK9, BAG2, CA12, CHST2,
PHGDH, TGFBI, ERG, UCHL1, PCLAF, MEIS1, TRIB3, BTBD3, SLITRK5, SLPI, IFT57, KANK2, ABCD3, PLS3, ARNT2, FAM30A, ALDH2, CCL14, SFTPD, CLIC3, BGN, HOPX, MMP13, HS2ST1, ANKRD11,
INPP4B, CHI3L1, SLC35D1, COL2A1, PLCXD1, GRIA2, SMYD3, COL5A1, STK38L, HACD3, IL18, STAT3, GARS1, SERPINE2, CTSZ, SERPING1, ZNF395, GUCY1B1, ORC1, GAB2, ATP1B1, ALDH3A2, SH3BP4, DDX3Y, RYBP,
PCP4, RGCC, EFNA1, SOCS2, ASPN, BMP2, ANKRD28, KLF5, BCAT2, ID2, MTF2, RGS16, SPRY1, HP, GPR161, PLCB4, BICD2, KYAT3, VAMP7, TLK2, CCNE1, SLC24A3, CXCL3, MGLL, KANK1,
MED13, SPTSSA, PFKFB3, SMAD7, RNF115, CCND1, LTBP1, MAP3K2, MYH10, TCF4, REXO2, CLU, TENT4A, S100A2, CRLF1, RPA3, KLF13, MNAT1, COL9A2, KCNG1, USP34, HOXA10, HOOK1, ZNF165, INHBB,
SETBP1, CDC42EP3, ADGRL3, PIP5K1B, FZD5, MYO1D, CTSV, CHSY1, PDHX, KLHL9, SUPV3L1, PGCKA1, PLPP1, SLCO4A1, YAP1, CNN3, EXPH5, HMGB3, ZMIZ1, PCSK6, MTCL1, DDR2, ZNF12, MAN2A1, SCO2,
NPC1, ANKRD17, RELB, DMAC2L, ABCC4, RIT1, GOLIM4, PLCB3, KLF9, SSX2IP, TUBGCP4, HEBP2, CDH13, AGPAT5, ANO1, WASL, MAPKAPK5, GPR37, SDC2, GNA11, TRPS1, MMP12, DSG1, E2F5

Link: https://ncbi.nlm.nih.gov/gene/5873
